# CPC004 HCC515 24H-dmbi-10.0

Organism: Homo sapiens
Source: Enrichr library LINCS L1000 Chem Pert
Set type: genes differentially expressed after treatment with a drug or compound
Resource: https://clue.io/

Up-regulated or higher (106):
SOX11, DEPTOR, LOC440434, AMDHD2, WWC2, AK2, ASB4, CLN5, ITGB3, HMBS, PRAF2, GRK6, SOS2, WSB2, PPP2R5D, BCL2, RAD50, RFPL2, RFX1, FUBP1, FAM234B, RPA1, ST3GAL6, SSTR3, EDA2R,
NRG1, ERC2, DTL, NCR1, TGFBR2, PNP, RREB1, CAPRIN1, AAGAB, EI24, NPEPL1, RNASEH2A, SLC3A2, TBC1D1, COLQ, SERPINB13, TALDO1, PGAM1, HNRNPH2, BCL7C, ESR1, ACTL7A, COLEC12, NQO2, ITGA2,
MYCBP2, SLC29A1, SLC38A6, PLXNA1, IPO7, WASHC3, CHAC1, IL16, TAF1A, OGT, AAK1, WNT7A, PRX, MIS18A, CRTAP, CREB1, MSX1, ZWINT, CDC14B, PKLR, TXNRD1, AFF1, KCNK5, LIMCH1, NR2F6,
RPL18, LONP2, CEP104, INTS9, MAU2, TANC2, POLR2I, L1CAM, JPT2, CRBN, FBXO7, INO80B, NRP2, IL22RA1, NPBWR2, DYNC1LI2, REEP4, PMP22, PLSCR2, DNMT1, PMPCA, GNB1L, SPINK2, VIPAS39, YME1L1,
ITPKC, PSORS1C2, SMYD3, MAN2B1, PPP1R14B, ZKSCAN4

Down-regulated or lower (36):
- ART3 (ADP-ribosyltransferase 3 (inactive))
- CPOX (coproporphyrinogen oxidase)
- ESRP2 (epithelial splicing regulatory protein 2)
- EHMT1 (euchromatic histone lysine methyltransferase 1)
- DEPDC5 (DEP domain containing 5, GATOR1 subcomplex subunit)
- BFAR (bifunctional apoptosis regulator)
- FOXG1 (forkhead box G1)
- IGFBP2 (insulin like growth factor binding protein 2)
- C6orf62 (chromosome 6 open reading frame 62)
- FGFR2 (fibroblast growth factor receptor 2)
- ATP6V1D (ATPase H+ transporting V1 subunit D)
- NRIP1 (nuclear receptor interacting protein 1)
- EIF1B (eukaryotic translation initiation factor 1B)
- DDR1 (discoidin domain receptor tyrosine kinase 1)
- HCN2 (hyperpolarization activated cyclic nucleotide gated potassium and sodium channel 2)
- ATXN3 (ataxin 3)
- ASF1A (anti-silencing function 1A histone chaperone)
- IGFBP1 (insulin like growth factor binding protein 1)
- AP3S2 (adaptor related protein complex 3 subunit sigma 2)
- EHD1 (EH domain containing 1)
- BCAT1 (branched chain amino acid transaminase 1)
- NTRK2 (neurotrophic receptor tyrosine kinase 2)
- ACSBG1 (acyl-CoA synthetase bubblegum family member 1)
- DYNLL1 (dynein light chain LC8-type 1)
- B4GALT7 (beta-1,4-galactosyltransferase 7)
- ATP5PD (ATP synthase peripheral stalk subunit d)
- ADAMTS2 (ADAM metallopeptidase with thrombospondin type 1 motif 2)
- CCL5 (C-C motif chemokine ligand 5)
- ZNF91 (zinc finger protein 91)
- CYP2A7 (cytochrome P450 family 2 subfamily A member 7)
- NET1 (neuroepithelial cell transforming 1)
- UTP25 (UTP25 small subunit processome component)
- ADCY2 (adenylate cyclase 2)
- TOR1A (torsin family 1 member A)
- FAM53B (family with sequence similarity 53 member B)
- ARHGAP35 (Rho GTPase activating protein 35)
